Organism: Homo sapiens
Source: Harmonizome dataset CMAP Signatures of Differentially Expressed Genes for Small Molecules
Set type: small molecule perturbation
Association: gene-small molecule associations by differential expression of gene following small molecule perturbation
Measurement: gene expression by microarray

Increased expression (98):
ACOT11, AIF1, AP4E1, ATF6B, ATP2B2, ATP2B4, BRF1, CACNA1D, CARTPT, CASP10, CCT8, CDC25C, CEP152, CISH, CLCN4, COL9A2, CREBZF, CTNS, DAPK2, DOCK9, DSCAM, DZIP1, EDN3, EMC1, ETV6,
ETV7, F5, GLP1R, GRM8, GUSBP3, H2AX, HAPLN1, HIC2, HIPK3, HPS1, HYAL1, IL36G, JPH3, JUND, KCNJ15, KHDRBS1, KLK10, LARP7, LRRFIP1, MAP2K7, MAPK8, MAPKAPK2, MBNL2, MICAL2, MIOS,
MYL4, NF1, NF2, NFKBIB, NPIPB3, NTS, NUP54, OLFM1, ORAI2, OVOL2, PDIA2, PHOX2B, PIP5K1A, PLXNB3, PPP2CB, PVR, PXN, RARG, RECQL5, RHOT2, RO60, RPS3A, RPS4Y1, SERPINB13, SKP2,
SLC24A1, SLC35D1, SLC6A6, SLC7A1, SOCS3, SOS2, SP1, SRSF5, TACR1, TBC1D30, TEF, TMPRSS2, TPM3, TRAFD1, TRIM3, TSPAN1, TSPAN9, YTHDC2, ZER1, ZMAT4, ZNF24, ZNF609, ZNF76

Decreased expression (99):
- ABCG2 (ATP binding cassette subfamily G member 2 (JR blood group))
- ABTB2 (ankyrin repeat and BTB domain containing 2)
- AGMAT (agmatinase (putative))
- ANKRD2 (ankyrin repeat domain 2)
- ARMCX4 (armadillo repeat containing X-linked 4)
- B4GALNT1 (beta-1,4-N-acetyl-galactosaminyltransferase 1)
- BAG4 (BAG cochaperone 4)
- BATF3 (basic leucine zipper ATF-like transcription factor 3)
- BMERB1 (bMERB domain containing 1)
- CASP5 (caspase 5)
- CCDC106 (coiled-coil domain containing 106)
- CCDC186 (coiled-coil domain containing 186)
- CD68 (CD68 molecule)
- CD79A (CD79a molecule)
- CDKL3 (cyclin dependent kinase like 3)
- CGA (glycoprotein hormones, alpha polypeptide)
- CHRDL1 (chordin like 1)
- CYB5R2 (cytochrome b5 reductase 2)
- CYP2W1 (cytochrome P450 family 2 subfamily W member 1)
- CYP39A1 (cytochrome P450 family 39 subfamily A member 1)
- DAGLA (diacylglycerol lipase alpha)
- DDX31 (DEAD-box helicase 31)
- DNAAF11 (dynein axonemal assembly factor 11)
- DPF3 (double PHD fingers 3)
- EPHA4 (EPH receptor A4)
- FBXL15 (F-box and leucine rich repeat protein 15)
- FIG4 (FIG4 phosphoinositide 5-phosphatase)
- FKBP10 (FKBP prolyl isomerase 10)
- GALK1 (galactokinase 1)
- GALT (galactose-1-phosphate uridylyltransferase)
- GEMIN8 (gem nuclear organelle associated protein 8)
- GMPR (guanosine monophosphate reductase)
- GNG4 (G protein subunit gamma 4)
- H2AC18 (H2A clustered histone 18)
- H3C2 (H3 clustered histone 2)
- HIVEP3 (HIVEP zinc finger 3)
- HOXA6 (homeobox A6)
- HOXC13 (homeobox C13)
- HOXC5 (homeobox C5)
- IER3IP1 (immediate early response 3 interacting protein 1)
- IFT54 (intraflagellar transport 54)
- INPPL1 (inositol polyphosphate phosphatase like 1)
- IQSEC2 (IQ motif and Sec7 domain ArfGEF 2)
- KCNN1 (potassium calcium-activated channel subfamily N member 1)
- KDM8 (lysine demethylase 8 (putative))
- LIME1 (Lck interacting transmembrane adaptor 1)
- LOC100287590
- LOC257152
- LPAR4 (lysophosphatidic acid receptor 4)
- MGP (matrix Gla protein)
- MMP13 (matrix metallopeptidase 13)
- MRPL41 (mitochondrial ribosomal protein L41)
- MRPL44 (mitochondrial ribosomal protein L44)
- MYH15 (myosin heavy chain 15)
- NAA80 (N-alpha-acetyltransferase 80, NatH catalytic subunit)
- NAG18
- NLGN1 (neuroligin 1)
- NPM3 (nucleophosmin/nucleoplasmin 3)
- NXPH4 (neurexophilin 4)
- OLFML2A (olfactomedin like 2A)
- P2RY6 (pyrimidinergic receptor P2Y6)
- PALM (paralemmin)
- PLEKHF1 (pleckstrin homology and FYVE domain containing 1)
- PLXNA3 (plexin A3)
- PMCH (pro-melanin concentrating hormone)
- POLL (DNA polymerase lambda)
- POLR3D (RNA polymerase III subunit D)
- PRR7 (proline rich 7, synaptic)
- RAC3 (Rac family small GTPase 3)
- RAG2 (recombination activating 2)
- RAI2 (retinoic acid induced 2)
- RIBC2 (RIB43A domain with coiled-coils 2)
- ROBO3 (roundabout guidance receptor 3)
- ROM1 (retinal outer segment membrane protein 1)
- SCAMP5 (secretory carrier membrane protein 5)
- SCUBE3 (signal peptide, CUB domain and EGF like domain containing 3)
- SECISBP2 (SECIS binding protein 2)
- SH3GLB2 (SH3 domain containing GRB2 like, endophilin B2)
- SLC12A8 (solute carrier family 12 member 8)
- SLC3A1 (solute carrier family 3 member 1)
- SPRYD7 (SPRY domain containing 7)
- SRD5A3 (steroid 5 alpha-reductase 3)
- ST3GAL5 (ST3 beta-galactoside alpha-2,3-sialyltransferase 5)
- SUPT5H (SPT5 homolog, DSIF elongation factor subunit)
- SYNE3 (spectrin repeat containing nuclear envelope family member 3)
- TESK1 (testis associated actin remodelling kinase 1)
- TFF2 (trefoil factor 2)
- TIAM2 (TIAM Rac1 associated GEF 2)
- TK2 (thymidine kinase 2)
- TMEM212 (transmembrane protein 212)
- TUBG2 (tubulin gamma 2)
- WNT7A (Wnt family member 7A)
- ZNF222 (zinc finger protein 222)
- ZNF37BP (zinc finger protein 37B, pseudogene)
- ZNF571 (zinc finger protein 571)
- ZNF623 (zinc finger protein 623)
- ZNF702P (zinc finger protein 702, pseudogene)
- ZNF770 (zinc finger protein 770)
- ZSCAN2 (zinc finger and SCAN domain containing 2)

Gene list: biotin-6689
